Organism: Mus musculus
Source: Enrichr library TF Perturbations Followed by Expression
Set type: genes differentially expressed after knockdown, knockout, mutation or overexpression of the named gene
Resource: http://www.ncbi.nlm.nih.gov/geo/

Up-regulated or higher (329):
Cpn1, Plk2, Aoc3, Igfbp2, Slc2a1, Gask1b, Mgarp, Acot1, Htra1, Pdcl, Sdc4, Prph, Hpn, Crabp1, Pacsin1, Slc60a1, Cdcp1, Cyp2s1, Slc25a23, St8sia1, Pecam1, Edem2, Asz1, Ldhc, Lpin1,
Cib2, Ccng2, Tjp3, Pde8a, Moxd1, Il10rb, Cd9, Vegfd, Rnf128, Calml4, Ctbs, P4ha1, Slc1a1, Abhd3, Esrp1, Ccdc88a, Slc44a3, Ercc5, Scml2, Phlda3, Slc40a1, Gaa, Wnt6, Pls1, Serpine2,
Acp5, Gas6, Bnip3l, Krt7, Misp, Macrod1, Atg10, Trim29, Greb1, Gng12, Rbp1, Klhl13, Cldn6, Cstb, Tmtc4, Anxa5, S100a11, Gpx2, Ptgs2, Slc12a6, Snord47, Appl2, Myh3, Npl, Anxa2,
P4ha2, Elf3, Klf4, Parm1, Pzp2, Wif1, Pnliprp2, Igdcc4, Arrdc4, Cadm4, Ddit4, Cldn7, Copz2, Dsp, Pmaip1, Slc4a7, Crlf2, Hspb2, Cln6, Cyba, F5, Loxl2, Afg1l, Slc66a3, Pdk4,
Elovl7, S100a6, Rgcc, Krt19, Dsc2, Clybl, Cldn4, Itih5, Btg2, Pfkl, Kit, Tspan13, Nectin4, Ap1m2, Aldoc, Fut9, Polr2k, Cdkn2a, Plxdc1, Apoc1, Lad1, Acsl6, Smc1b, Klk1, Adm,
A2m, Ocln, Hacl1, Ccng1, Cd81, Lnx1, Hormad1, Serpinb5, Aqp3, Btg1, Vopp1, Plaat3, Dhrs7, Rnase4, Usp26, Slc16a3, Ptpn14, Wfdc2, Dner, Ampd3, Mapk13, Crb3, Tbc1d8, Ndrg1, Crlf1,
Pm20d1, Sycp3, Gad1, Pygl, Retreg1, Gpa33, Atp6v0a4, Lgr6, Arap2, Sord, Pdha2, Cryab, Stag3, Tnfsf9, Fbxo2, Sgce, Rdh11, Ier3, Gsn, Cdc50b, Dapk2, Trappc6a, Padi3, Tmed3, Tek,
Krt18, Tgm2, Vwf, Ripply3, Aldh6a1, Abcc8, Clpb, Coq8a, Lamb3, Rtkn, Mmp2, Pon3, Fgg, Perp, Tcl1, Kdelr3, Aurkc, Kcnk1, Plekha2, Psap, Slc2a3, Itm2a, St14, Cd302, Gyg1,
Dynlt3, Myl2, Bsg, Slc39a11, Ly6h, Pgm2, Cgref1, Qpct, Lama1, Arhgef16, PTPRVP, Cbln1, Padi2, Mlf1, Adrb2, Prkcb, Apaf1, Igf2r, Cyfip2, Mybl1, Egln1, Fggy, Stra8, Gch1, Myl4,
Efhd1, Adss1, Gstk1, Hmgn3, Rab17, Spag1, Rb1, Crym, Crebrf, Cdkn1a, Fxyd5, Casp6, Rgs10, MT2A, Nr3c1, Bnip3, Fah, Specc1, Matn3, Casp8, Creg1, Acss2, Marveld2, Hoxc13, Txnip,
Dazl, Zdhhc2, Ddit4l, Susd4, Epcam, Tes, Fkbp4, Tmlhe, Irf6, Ctsc, Cox6b2, Lrriq4, Hexa, Plod2, Hacd4, Hspa4l, Irf8, Ggt1, Hpcal1, Gpx3, Tm6sf1, Sdcbp2, Flnb, Guca1a, Ccpg1,
Malat1, Cripto, Mme, Rnpep, Crabp2, Enpp5, Celsr1, Mal2, Elovl2, Abca7, Drc3, Tmem45b, Pla2g4a, Ephx1, Crtac1, Bhlhe40, Sapcd1, Taf7l, Igfbp4, Celf2, S100a13, Tmprss13, Frs3, Cd55, Ctsh,
Slc22a7, Atp12a, Krt8, Mfge8, Ppp3cc, Naxe, Dcxr, Gas5, Rhbdd1, Hjurp, Plek2, Fos, Selenbp1, Fabp3, Rab25, Cald1, Crip1, Gm2a, Ndrg2, Pepf, Plekhh1, Tstd1, Pdlim4, Mlxipl, Alox12b,
Anxa8, Pdcd4, Pla2g12b, Stard8

Down-regulated or lower (192):
En2 Aard Tceal8 Sh3gl2 Pcbp4 Prkca Kifc3 Pnp Znhit2 Aff4 Ccnd1 Qser1 Hsph1 Eme1 Aoah Irgm1 Tia1 Cyb5r4 Leng1 Arid3a Ddx3y Dnajc30 Trim39 Ints6 Lrp2
Myc Mcf2 Rrp8 Ntn1 Alg13 Sirt1 Myo10 Sfmbt2 Egr1 Spic Kin Stk16 Ppp1r11 Nsmaf Ift70b Pfn2 Hmga2 Ccne1 Timcc Tmem42 Six1 Mat2a Ccnj Trim2 Gmppb
Clnk Crybg3 Fgf17 Cdh2 Ift22 Nqo1 Ccnd2 Nap1l2 Ttn Ino80c Zbtb37 Lrrc14 Pdgfc Vps52 Pakap Fiz1 Fjx1 Zic5 Gnat2 Slc6a15 Plekhf1 Dhrs4 Notum Pim2 Cachd1
Dppa2 Impact Spsb4 Ubald1 Etv6 Ino80e Cdc42se1 Nr0b1 Ampd2 Slc27a2 Toe1 Sox11 Sall2 Ttpa Sgk2 Slc7a3 Gli1 Ext1 Aldh1b1 Spta1 Ina Hgh1 Bag5 Ddx51 Pmm2
Ppp1r18 Gap43 Acyp2 Nubp2 Tdrd3 Ube2j1 Cfl2 Eno3 Nefl Sinhcaf Nfkbie Zic2 She Lmo4 Etv1 Gpatch4 Fst Gripap1 Wsb1 Map2k5 Slc4a2 Bcl11a Zgpat Rrp7a Chac1
Dnaja1 Rims2 Dido1 Zbtb22 Lcmt2 Zbtb45 Ppp2r5a Epas1 Fhod3 Trappc13 Midn Bud31 Ccdc106 Fkbpl Trh Crtap Tenm4 Prr3 Luc7l Tnfsf11 Hmces Mia Msantd2 Lck Shf
Msrb2 Rap1b Cops8 Gbx2 Pou3f1 Dnmt3a Adipoq Lpar4 Iffo2 Ptch2 Shisa2 Marcks Id3 P3h4 Fgf18 Myrf Nab2 Stmn3 Tbcc Crmp1 Pes1 Zbtb12 Id1 Fblim1 Prmt6
Nefh Stk11ip Rasa2 Ubxn2b Dusp6 Dbp Mylpf Myadm Zfp90 Slc7a7 Luc7l3 Dmrt1 Mrm2 Gpt2 Rccd1 Mest Gtf3c6

Set: ARID3A KD MOUSE GSE56853 CREEDSID GENE 1337
Study: GSE56853
